# UBXN11

Organism: Homo sapiens
Source: CM4AI KOLF21J CRISPRi Gene Perturbation Atlas, Harmonizome

Up-regulated genes (232):
ABCC11, ACBD5, ACOT12, ACTA1, ADAD2, ADAM29, ADAP1, ADORA1, ADRB1, AGTR1, AKR1C8, AKR7L, AP3M2, APLP2, APOBEC1, AQP5, ARHGAP20, ARL14EPL, ARL6IP5, ASCL3, ATOH1, AVP, AVPR1B, BCLAF1, BEND5,
BEX5, BHMT2, BORCS6, C10orf67, C11orf42, C15orf62, C4orf33, CASS4, CCDC159, CCDC87, CCL14, CD226, CD48, CDKN2B, CEP57L1, CFAP144, CFAP36, CFAP65, CFLAR, CHAT, CLDN34, CLK1, CLN8, CNOT7, COL21A1,
COLEC10, COX7A1, CPD, CPLANE2, CRY1, CSF1R, CX3CL1, CYSRT1, DACT3, DCST1, DERPC, DGCR6, DLL4, DNAH8, DNM2, EBI3, EFNA3, EPCIP, ERMN, EXOC3L1, F13B, FAHD2B, FAM135B, FBXO47, FHOD1,
FMO3, FOXN4, FRG2C, GCH1, GFAP, GLIPR1, GOLGA6L4, GPR52, GPRC6A, GPX6, GRAPL, GUCY2F, GYS2, H2BK1, HMMR, HNF1A, HSPB7, IGFL3, IGFL4, IHO1, IL5RA, IMMT, IRAK1BP1, ITGAL, JAML,
JHY, KCNF1, KCNH3, KCNJ1, KCNK13, KCNK7, KRT86, LGI1, LHX1, LRFN1, LTB4R2, MAMDC4, MAP1LC3C, MGAT4D, MISP3, MMP3, MORC3, MT1A, MYL10, MYOT, NAMPT, NAPSA, NECAB1, NEURL1, NEURL3,
NKAIN3, NODAL, NOX1, NPM2, NPPC, NT5DC3, NT5DC4, NUP58, NXPE3, OR10A2, OR10AG1, OR51L1, OR52P1, OR5H6, OSTN, OTC, OTOP3, OTUD6A, PCDHAC2, PCDHB11, PCDHGA3, PGBD4, PI15, PIWIL1, PLA2G12A,
PLA2G4D, PLVAP, PMP2, PNMA3, PPP1R13B, PRAP1, PRM1, PRND, PROC, PSAP, PSG8, PSMA8, PTH1R, PWP2, R3HDML, RBM28, REN, RHEX, RORC, RRH, S100A13, SAMD5, SCARB2, SCIMP, SERPINA11,
SGCZ, SHC4, SHOX2, SIGLEC5, SLAMF6, SLC11A1, SLC16A8, SLC22A9, SLC25A31, SLC28A2, SLC30A10, SLC30A4, SLC36A2, SLC4A9, SLC5A7, SLC5A9, SMIM45, SMIM47, SPA17, SPAG8, SPATA31G1, STRAP, SUSD2, SYTL4, TACC2,
TAS2R1, TAS2R19, TCAP, TGM1, TIGIT, TLR4, TM4SF19, TMA7B, TMEM132E, TMEM225B, TMEM45B, TMPRSS11F, TP53I13, TP53INP2, TPCN1, TTL, TTLL8, TXNDC8, UCN, UCP3, UPK3A, UTS2, VWA7, WEE2, WNT3,
YIPF7, ZBTB16, ZC3H11D, ZEB2, ZNF25, ZNF865, ZPR1
